Organism: Homo sapiens
Source: Harmonizome dataset CMAP Signatures of Differentially Expressed Genes for Small Molecules
Set type: small molecule perturbation
Association: gene-small molecule associations by differential expression of gene following small molecule perturbation
Measurement: gene expression by microarray

Increased expression (96):
A2M ABCA12 ADAMDEC1 AFAP1 ALDOB APP AREG ARHGEF28 ASNS ASPH ATF3 ATP2C2 ATXN1 BHLHE40 C10orf95 CD34 CD55 CDC14B CEBPG CEP350 CFAP69 CHAC1 CNTN1 COL1A1 COPG2IT1
COQ7 CPEB1 CYP2C9 DCBLD2 DDIT3 DDIT4 DEF6 DRD1 DUSP4 EMP3 EPHA3 ETV5 FAABTP FLOT1 GHRHR GSAP GSPT2 HCN4 HFE HOXA11 HSPG2 ICOSLG IL21 INHBE INTS15
ITGB3 KCNK1 KLF8 LMAN1 LPIN1 MAFF MAP2K5 MDM4 MT1F MYO1B N4BP2L2 NBR2 NOL12 NRIP3 NUDT7 NUPR1 PCK2 PDE3B PDE4DIP PEX3 PIGN PLAU PLEKHO2 PMAIP1 PPFIBP2
RND1 RPL10L RUNX1 SLC35E2A SLC7A11 SNCAIP SOS2 SOX9 TCF4 TES TIGD6 TMCC2 TNFRSF10C TRIB3 TSC22D3 TXNIP VEGFA VLDLR WIZ ZNF124 ZNF76

Decreased expression (99):
- ACTL8 (actin like 8)
- ACTR8 (actin related protein 8)
- ADAM15 (ADAM metallopeptidase domain 15)
- ALPK1 (alpha kinase 1)
- ANKRD40 (ankyrin repeat domain 40)
- ANP32A-IT1 (ANP32A intronic transcript 1)
- ARSB (arylsulfatase B)
- ASPHD1 (aspartate beta-hydroxylase domain containing 1)
- ATP13A2 (ATPase cation transporting 13A2)
- B3GNT3 (UDP-GlcNAc:betaGal beta-1,3-N-acetylglucosaminyltransferase 3)
- BAG4 (BAG cochaperone 4)
- CCDC9 (coiled-coil domain containing 9)
- CDC25A (cell division cycle 25A)
- CEP170B (centrosomal protein 170B)
- CES3 (carboxylesterase 3)
- CHKB (choline kinase beta)
- CLSPN (claspin)
- CNNM1 (cyclin and CBS domain divalent metal cation transport mediator 1)
- CTDP1 (CTD phosphatase 1)
- DGCR11 (DiGeorge syndrome critical region gene 11)
- DOCK1 (dedicator of cytokinesis 1)
- EGLN3 (egl-9 family hypoxia inducible factor 3)
- EYA2 (EYA transcriptional coactivator and phosphatase 2)
- FAM204A (family with sequence similarity 204 member A)
- FCHO1 (FCH and mu domain containing endocytic adaptor 1)
- FKBP10 (FKBP prolyl isomerase 10)
- GLS2 (glutaminase 2)
- GRWD1 (glutamate rich WD repeat containing 1)
- GTF2A1 (general transcription factor IIA subunit 1)
- HIRA (histone cell cycle regulator)
- HOXC5 (homeobox C5)
- HPSE (heparanase)
- HS3ST3A1 (heparan sulfate-glucosamine 3-sulfotransferase 3A1)
- HSPA2 (heat shock protein family A (Hsp70) member 2)
- IFI27 (interferon alpha inducible protein 27)
- IL17RA (interleukin 17 receptor A)
- IRF2BP1 (interferon regulatory factor 2 binding protein 1)
- ISG15 (ISG15 ubiquitin like modifier)
- KAT2A (lysine acetyltransferase 2A)
- LHPP (phospholysine phosphohistidine inorganic pyrophosphate phosphatase)
- LOC202181
- LOC257152
- LRP2 (LDL receptor related protein 2)
- LRP5 (LDL receptor related protein 5)
- MFSD12 (major facilitator superfamily domain containing 12)
- MSMB (microseminoprotein beta)
- MSX1 (msh homeobox 1)
- MXD3 (MAX dimerization protein 3)
- NDRG4 (NDRG family member 4)
- NLRX1 (NLR family member X1)
- NR1H2 (nuclear receptor subfamily 1 group H member 2)
- NT5DC3 (5'-nucleotidase domain containing 3)
- PACS1 (phosphofurin acidic cluster sorting protein 1)
- PGBD5 (piggyBac transposable element derived 5)
- PHC1 (polyhomeotic homolog 1)
- PIM2 (Pim-2 proto-oncogene, serine/threonine kinase)
- PLEKHM2 (pleckstrin homology and RUN domain containing M2)
- PPP4R3B (protein phosphatase 4 regulatory subunit 3B)
- PTDSS2 (phosphatidylserine synthase 2)
- RAB3D (RAB3D, member RAS oncogene family)
- RAD54L2 (RAD54 like 2)
- RECQL4 (RecQ like helicase 4)
- RHPN1-AS1 (RHPN1 antisense RNA 1)
- RIGI (RNA sensor RIG-I)
- RLN1 (relaxin 1)
- RPL23AP32 (ribosomal protein L23a pseudogene 32)
- RPUSD2 (RNA pseudouridine synthase domain containing 2)
- SAYSD1 (SAYSVFN motif domain containing 1)
- SCAI (suppressor of cancer cell invasion)
- SLC17A5 (solute carrier family 17 member 5)
- SLC25A23 (solute carrier family 25 member 23)
- SLC2A8 (solute carrier family 2 member 8)
- SLC38A12 (solute carrier family 38 member 12)
- SLC4A2 (solute carrier family 4 member 2)
- SLIT2 (slit guidance ligand 2)
- SPINK4 (serine peptidase inhibitor Kazal type 4)
- SPINK5 (serine peptidase inhibitor Kazal type 5)
- STAG3L1 (STAG3 cohesin complex component like 1 (pseudogene))
- SUOX (sulfite oxidase)
- TAP1 (transporter 1, ATP binding cassette subfamily B member)
- TBC1D17 (TBC1 domain family member 17)
- TENT5C (terminal nucleotidyltransferase 5C)
- TET3 (tet methylcytosine dioxygenase 3)
- TH (tyrosine hydroxylase)
- TMEM209 (transmembrane protein 209)
- TRAIP (TRAF interacting protein)
- TRIM25 (tripartite motif containing 25)
- TTC4 (tetratricopeptide repeat domain 4)
- UBE2L6 (ubiquitin conjugating enzyme E2 L6)
- VASH2 (vasohibin 2)
- VCPIP1 (valosin containing protein interacting protein 1)
- VWA1 (von Willebrand factor A domain containing 1)
- WDCP (WD repeat and coiled coil containing)
- WDR4 (WDR4 tRNA N7-guanosine methyltransferase non-catalytic subunit)
- WFDC2 (WAP four-disulfide core domain 2)
- WFS1 (wolframin ER transmembrane glycoprotein)
- ZMAT5 (zinc finger matrin-type 5)
- ZNF480 (zinc finger protein 480)
- ZNF862 (zinc finger protein 862)

Gene list: dequalinium chloride-5396
